Organism: Homo sapiens
Source: Enrichr library LINCS L1000 Chem Pert
Set type: genes differentially expressed after treatment with a drug or compound
Resource: https://clue.io/

Up-regulated or higher (39):
- ADAMTS1 (ADAM metallopeptidase with thrombospondin type 1 motif 1)
- ARID1A (AT-rich interaction domain 1A)
- AUTS2 (activator of transcription and developmental regulator AUTS2)
- CDC20 (cell division cycle 20)
- CDKN1A (cyclin dependent kinase inhibitor 1A)
- CNOT4 (CCR4-NOT transcription complex subunit 4)
- COL4A6 (collagen type IV alpha 6 chain)
- CREB3L2 (cAMP responsive element binding protein 3 like 2)
- CTSZ (cathepsin Z)
- CX3CR1 (C-X3-C motif chemokine receptor 1)
- DDIT4 (DNA damage inducible transcript 4)
- DLC1 (DLC1 Rho GTPase activating protein)
- EPHX1 (epoxide hydrolase 1)
- EZR (ezrin)
- FAM117A (family with sequence similarity 117 member A)
- FGL2 (fibrinogen like 2)
- FLRT2 (fibronectin leucine rich transmembrane protein 2)
- GALNT2 (polypeptide N-acetylgalactosaminyltransferase 2)
- H2AC6 (H2A clustered histone 6)
- H2BC21 (H2B clustered histone 21)
- H2BC4 (H2B clustered histone 4)
- ITGA6 (integrin subunit alpha 6)
- KCTD12 (potassium channel tetramerization domain containing 12)
- KDM5B (lysine demethylase 5B)
- KPNA2 (karyopherin subunit alpha 2)
- NEFL (neurofilament light chain)
- NRG1 (neuregulin 1)
- ODC1 (ornithine decarboxylase 1)
- OSBPL3 (oxysterol binding protein like 3)
- PFKFB3 (6-phosphofructo-2-kinase/fructose-2,6-biphosphatase 3)
- PGGHG (protein-glucosylgalactosylhydroxylysine glucosidase)
- RBM25 (RNA binding motif protein 25)
- RBP1 (retinol binding protein 1)
- SCG5 (secretogranin V)
- SELENOP (selenoprotein P)
- SERPINA1 (serpin family A member 1)
- SFRP1 (secreted frizzled related protein 1)
- STK17A (serine/threonine kinase 17a)
- ZNF331 (zinc finger protein 331)

Down-regulated or lower (52):
- ADIRF (adipogenesis regulatory factor)
- ANG (angiogenin)
- ANXA1 (annexin A1)
- APH1A (aph-1A gamma-secretase subunit)
- CCNE2 (cyclin E2)
- CD24 (CD24 molecule)
- CD58 (CD58 molecule)
- CKB (creatine kinase B)
- COL3A1 (collagen type III alpha 1 chain)
- CPD (carboxypeptidase D)
- CRISP3 (cysteine rich secretory protein 3)
- CSTA (cystatin A)
- DCN (decorin)
- EFS (embryonal Fyn-associated substrate)
- EHD3 (EH domain containing 3)
- ELOVL6 (ELOVL fatty acid elongase 6)
- EMP1 (epithelial membrane protein 1)
- FXYD3 (FXYD domain containing ion transport regulator 3)
- GAS1 (growth arrest specific 1)
- IFI27 (interferon alpha inducible protein 27)
- IGF2BP3 (insulin like growth factor 2 mRNA binding protein 3)
- IGFBP3 (insulin like growth factor binding protein 3)
- IRS2 (insulin receptor substrate 2)
- ISG15 (ISG15 ubiquitin like modifier)
- KRT13 (keratin 13)
- LOX (lysyl oxidase)
- LY6D (lymphocyte antigen 6 family member D)
- MDK (midkine)
- MME (membrane metalloendopeptidase)
- MSMB (microseminoprotein beta)
- MYBPC1 (myosin binding protein C1)
- NAP1L1 (nucleosome assembly protein 1 like 1)
- PPP1R3C (protein phosphatase 1 regulatory subunit 3C)
- PSMB8 (proteasome 20S subunit beta 8)
- PSMB9 (proteasome 20S subunit beta 9)
- RAB31 (RAB31, member RAS oncogene family)
- RAD51AP1 (RAD51 associated protein 1)
- RGCC (regulator of cell cycle)
- RNASE4 (ribonuclease A family member 4)
- S100A4 (S100 calcium binding protein A4)
- S100P (S100 calcium binding protein P)
- SERPINB2 (serpin family B member 2)
- SLC27A2 (solute carrier family 27 member 2)
- SOX11 (SRY-box transcription factor 11)
- STK39 (serine/threonine kinase 39)
- TACSTD2 (tumor associated calcium signal transducer 2)
- TCIM (transcriptional and immune response regulator)
- TCN1 (transcobalamin 1)
- TMPO (thymopoietin)
- TSPAN6 (tetraspanin 6)
- UNG (uracil DNA glycosylase)
- WFDC1 (WAP four-disulfide core domain 1)

Gene list: LJP006 PC3 24H-BI-2536-0.12
